# clebopride-5412

Organism: Homo sapiens
Source: Harmonizome dataset CMAP Signatures of Differentially Expressed Genes for Small Molecules
Set type: small molecule perturbation
Association: gene-small molecule associations by differential expression of gene following small molecule perturbation
Measurement: gene expression by microarray

Increased expression (98):
A1CF, ACOT11, ACSL5, AOAH, ARC, ART1, ASPSCR1, B3GNT4, BAIAP3, BAZ2A, BLTP3B, BMP1, BTBD8, C1orf105, CCDC28B, CD82, CDC42EP3, CFAP410, CNIH3, COL11A2, COL1A2, CPA3, CPEB1, CSF1, DOCK6,
ECE1, EFNB3, EGR1, EIF4EBP2, EML2, EPM2A, FANCA, FBXO11, FLI1, FSCN1, GABBR2, GABRR2, GCNT4, HDAC7, HECW1, HOXA7, ICAM4, IL9R, ITGA10, KCNJ4, MAFF, MAP2K7, MAPK11, MAST3, MMP25,
MRTFA, MS4A6A, MTCP1, MYO1B, NBR2, NDRG2, NDST1, NEURL1, NMT1, NOS1, NR3C1, NXPH4, OSGIN2, PDE3B, PIK3IP1, POFUT2, PRELID3A, PRICKLE3, RBP4, RPH3AL, RPL10, RYR1, S100A7, S100A8, SAG,
SBNO1, SHANK2, SLC35D1, SLC35E1, SMARCA1, SMG7-AS1, SOS2, SPRY1, SYT5, TAOK2, TBC1D2B, THNSL2, TICAM1, TMC6, TMOD1, TNFRSF8, TNPO2, TRPM2, WIZ, WWP2, YY2, ZNF551, ZSWIM1

Decreased expression (98):
- ADGRG2 (adhesion G protein-coupled receptor G2)
- AKR1B10 (aldo-keto reductase family 1 member B10)
- ANKZF1 (ankyrin repeat and zinc finger peptidyl tRNA hydrolase 1)
- ATF3 (activating transcription factor 3)
- B3GNT3 (UDP-GlcNAc:betaGal beta-1,3-N-acetylglucosaminyltransferase 3)
- BAG4 (BAG cochaperone 4)
- BAGE (B melanoma antigen)
- BCAS1 (brain enriched myelin associated protein 1)
- C19orf73 (chromosome 19 open reading frame 73)
- C1orf159 (chromosome 1 open reading frame 159)
- C21orf91 (chromosome 21 open reading frame 91)
- CCZ1B (CCZ1B vacuolar protein trafficking and biogenesis associated)
- CD79B (CD79b molecule)
- CES3 (carboxylesterase 3)
- CLDN15 (claudin 15)
- CNNM1 (cyclin and CBS domain divalent metal cation transport mediator 1)
- CRY2 (cryptochrome circadian regulator 2)
- CYP1A1 (cytochrome P450 family 1 subfamily A member 1)
- CYP4F11 (cytochrome P450 family 4 subfamily F member 11)
- DCAF13 (DDB1 and CUL4 associated factor 13)
- DNAJC28 (DnaJ heat shock protein family (Hsp40) member C28)
- DNMT3A (DNA methyltransferase 3 alpha)
- DRC8 (dynein regulatory complex subunit 8)
- DYRK3 (dual specificity tyrosine phosphorylation regulated kinase 3)
- ELOA2 (elongin A2)
- EPB41L5 (erythrocyte membrane protein band 4.1 like 5)
- ERMAP (erythroblast membrane associated protein (Scianna blood group))
- FAM120C (family with sequence similarity 120 member C)
- FAM131A (family with sequence similarity 131 member A)
- FAM30A (family with sequence similarity 30 member A)
- FANCE (FA complementation group E)
- FBXL2 (F-box and leucine rich repeat protein 2)
- FKBP10 (FKBP prolyl isomerase 10)
- FOXN2 (forkhead box N2)
- GAMT (guanidinoacetate N-methyltransferase)
- GFPT2 (glutamine--fructose-6-phosphate transaminase 2)
- GMEB1 (glucocorticoid modulatory element binding protein 1)
- GPR143 (G protein-coupled receptor 143)
- GTF2A1 (general transcription factor IIA subunit 1)
- H4C5 (H4 clustered histone 5)
- HSPA1L (heat shock protein family A (Hsp70) member 1 like)
- IFI27 (interferon alpha inducible protein 27)
- IFT70A (intraflagellar transport 70A)
- IL4R (interleukin 4 receptor)
- INO80D (INO80 complex subunit D)
- INPP5J (inositol polyphosphate-5-phosphatase J)
- IRF2BP1 (interferon regulatory factor 2 binding protein 1)
- ITGA3 (integrin subunit alpha 3)
- KCTD7 (potassium channel tetramerization domain containing 7)
- LHX6 (LIM homeobox 6)
- LNPEP (leucyl and cystinyl aminopeptidase)
- LOC202181
- LOC390998
- LRP2 (LDL receptor related protein 2)
- LRP5L (LDL receptor related protein 5 like (pseudogene))
- MAP3K2 (mitogen-activated protein kinase kinase kinase 2)
- MAP3K6 (mitogen-activated protein kinase kinase kinase 6)
- MCOLN1 (mucolipin TRP cation channel 1)
- NAA80 (N-alpha-acetyltransferase 80, NatH catalytic subunit)
- NACA2 (nascent polypeptide associated complex subunit alpha 2)
- NFKBIL1 (NFKB inhibitor like 1)
- NPFFR1 (neuropeptide FF receptor 1)
- NXPE3 (neurexophilin and PC-esterase domain family member 3)
- PAQR6 (progestin and adipoQ receptor family member 6)
- PCDHGB5 (protocadherin gamma subfamily B, 5)
- PPP6R2 (protein phosphatase 6 regulatory subunit 2)
- PTPRCAP (protein tyrosine phosphatase receptor type C associated protein)
- RAI2 (retinoic acid induced 2)
- RASAL1 (RAS protein activator like 1)
- RSPH14 (radial spoke head 14 homolog)
- SAYSD1 (SAYSVFN motif domain containing 1)
- SCGB2A2 (secretoglobin family 2A member 2)
- SEMA4A (semaphorin 4A)
- SERPINA5 (serpin family A member 5)
- SIRAL2 (SIR2 antiphage like 2)
- SLC44A1 (solute carrier family 44 member 1)
- SPACA9 (sperm acrosome associated 9)
- STAG3L4 (STAG3 cohesin complex component like 4 (pseudogene))
- STARD13 (StAR related lipid transfer domain containing 13)
- SYCP2 (synaptonemal complex protein 2)
- TCTN2 (tectonic family member 2)
- TMEM120B (transmembrane protein 120B)
- TMEM209 (transmembrane protein 209)
- TNFRSF11A (TNF receptor superfamily member 11a)
- TOP6BL (TOP6B like initiator of meiotic double strand breaks)
- TUBA3C (tubulin alpha 3c)
- TUT1 (terminal uridylyl transferase 1, U6 snRNA-specific)
- VGF (VGF nerve growth factor inducible)
- WFDC2 (WAP four-disulfide core domain 2)
- ZBTB22 (zinc finger and BTB domain containing 22)
- ZBTB44 (zinc finger and BTB domain containing 44)
- ZDHHC14 (zDHHC palmitoyltransferase 14)
- ZNF10 (zinc finger protein 10)
- ZNF205 (zinc finger protein 205)
- ZNF212 (zinc finger protein 212)
- ZNF350 (zinc finger protein 350)
- ZNF580 (zinc finger protein 580)
- ZNF639 (zinc finger protein 639)
